Set: CPC018 A549 24H-u0126-10.0
Species: Homo sapiens
Database: Enrichr library LINCS L1000 Chem Pert
Set type: genes differentially expressed after treatment with a drug or compound
Resource: https://clue.io/

Up-regulated or higher (62):
FOXC2 BTF3P11 HEXB PPIA KBTBD11 ITGBL1 ID4 COPZ2 CLCNKB PTPN21 KIF17 NOS2 CCND1 HSPA1L EPRS1 CRY2 MLEC EIF3M CASP6 FPGS ITGB5 NUDT21 HNRNPA3 PPFIBP2 ADD3
MAPRE3 LMX1B JUN ASMT LOC100507009 IRS4 CLEC10A IFNGR1 WASHC3 CASKIN2 CHCHD7 COL16A1 RTN3 ATP6V0E1 JPT2 LIG1 TMEM258 ITPR1 IMP4 VPS26C NOP14-AS1 COL4A3 ARID4A GNL3L EVI5
CNOT1 HEATR1 IGF1R CNPPD1 ERBIN SLC35A3 ARMC6 EIF3A AGFG2 LOXL1 CEP76 PTPRO

Down-regulated or lower (66):
- ABCA3 (ATP binding cassette subfamily A member 3)
- ADGRE5 (adhesion G protein-coupled receptor E5)
- AGL (amylo-alpha-1,6-glucosidase and 4-alpha-glucanotransferase)
- AOX1 (aldehyde oxidase 1)
- AP1S1 (adaptor related protein complex 1 subunit sigma 1)
- AP3S2 (adaptor related protein complex 3 subunit sigma 2)
- ARF1 (ARF GTPase 1)
- ARL4D (ARF like GTPase 4D)
- ASPN (asporin)
- ATP6V0A2 (ATPase H+ transporting V0 subunit a2)
- AURKA (aurora kinase A)
- BABAM2 (BRISC and BRCA1 A complex member 2)
- BBX (BBX high mobility group box domain containing)
- BHLHE40 (basic helix-loop-helix family member e40)
- BIRC3 (baculoviral IAP repeat containing 3)
- BTD (biotinidase)
- C2CD2 (C2 calcium dependent domain containing 2)
- CAPRIN2 (caprin family member 2)
- CD33 (CD33 molecule)
- CDC42BPA (CDC42 binding protein kinase alpha)
- CETN3 (centrin 3)
- CHD7 (chromodomain helicase DNA binding protein 7)
- CLPP (caseinolytic mitochondrial matrix peptidase proteolytic subunit)
- CMAS (cytidine monophosphate N-acetylneuraminic acid synthetase)
- COG7 (component of oligomeric golgi complex 7)
- CPA4 (carboxypeptidase A4)
- CREBBP (CREB binding lysine acetyltransferase)
- CROCC (ciliary rootlet coiled-coil, rootletin)
- DFFB (DNA fragmentation factor subunit beta)
- DLK2 (delta like non-canonical Notch ligand 2)
- DPT (dermatopontin)
- DSN1 (DSN1 component of MIS12 kinetochore complex)
- DYRK2 (dual specificity tyrosine phosphorylation regulated kinase 2)
- EHD1 (EH domain containing 1)
- EPHA3 (EPH receptor A3)
- FAM234B (family with sequence similarity 234 member B)
- FKBP1A (FKBP prolyl isomerase 1A)
- GAPDH (glyceraldehyde-3-phosphate dehydrogenase)
- GATA3 (GATA binding protein 3)
- GFRA2 (GDNF family receptor alpha 2)
- GPC4 (glypican 4)
- GTF2E2 (general transcription factor IIE subunit 2)
- HCN2 (hyperpolarization activated cyclic nucleotide gated potassium and sodium channel 2)
- HNRNPH2 (heterogeneous nuclear ribonucleoprotein H2)
- IFI44L (interferon induced protein 44 like)
- IPO9 (importin 9)
- LRP10 (LDL receptor related protein 10)
- LSR (lipolysis stimulated lipoprotein receptor)
- ME2 (malic enzyme 2)
- MSX1 (msh homeobox 1)
- MTNAP1 (mitochondrial nucleoid associated protein 1)
- NOP14-AS1 (NOP14 antisense RNA 1)
- NR3C1 (nuclear receptor subfamily 3 group C member 1)
- PKLR (pyruvate kinase L/R)
- POU4F2 (POU class 4 homeobox 2)
- RAB4A (RAB4A, member RAS oncogene family)
- RAI14 (retinoic acid induced 14)
- RNMT (RNA guanine-7 methyltransferase)
- RRS1 (regulator of ribosome synthesis 1)
- SCP2 (sterol carrier protein 2)
- SLC35F6 (solute carrier family 35 member F6)
- SPEN (spen family transcriptional repressor)
- SPX (spexin hormone)
- STK38 (serine/threonine kinase 38)
- TSPAN4 (tetraspanin 4)
- ZXDC (ZXD family zinc finger C)
